Set: CPC006 THP1 6H-tgx-115-160.0
Species: Homo sapiens
Database: Enrichr library LINCS L1000 Chem Pert
Set type: genes differentially expressed after treatment with a drug or compound
Resource: https://clue.io/

Up-regulated or higher (74):
- CCL22 (C-C motif chemokine ligand 22)
- INKA2 (inka box actin regulator 2)
- DKK3 (dickkopf Wnt signaling pathway inhibitor 3)
- P4HA2 (prolyl 4-hydroxylase subunit alpha 2)
- HAB1
- DNTTIP2 (deoxynucleotidyltransferase terminal interacting protein 2)
- ZWILCH (zwilch kinetochore protein)
- MEST (mesoderm specific transcript)
- CA4 (carbonic anhydrase 4)
- KAZN (kazrin, periplakin interacting protein)
- CD58 (CD58 molecule)
- ADRA2A (adrenoceptor alpha 2A)
- ABCA5 (ATP binding cassette subfamily A member 5)
- C1QA (complement C1q A chain)
- ANK1 (ankyrin 1)
- HDAC6 (histone deacetylase 6)
- FAM50B (family with sequence similarity 50 member B)
- APOF (apolipoprotein F)
- EI24 (EI24 autophagy associated transmembrane protein)
- BABAM2 (BRISC and BRCA1 A complex member 2)
- TESK1 (testis associated actin remodelling kinase 1)
- EIF4B (eukaryotic translation initiation factor 4B)
- BTN2A2 (butyrophilin subfamily 2 member A2)
- ATP6V0A2 (ATPase H+ transporting V0 subunit a2)
- ANXA2P2 (annexin A2 pseudogene 2)
- ERC2-IT1 (ERC2 intronic transcript 1)
- DNAH3 (dynein axonemal heavy chain 3)
- RETSAT (retinol saturase)
- AFF1 (ALF transcription elongation factor 1)
- SZRD1 (SUZ RNA binding domain containing 1)
- ANKRD2 (ankyrin repeat domain 2)
- NOSIP (nitric oxide synthase interacting protein)
- NPHS2 (NPHS2 stomatin family member, podocin)
- ARHGAP12 (Rho GTPase activating protein 12)
- HNRNPH3 (heterogeneous nuclear ribonucleoprotein H3)
- ANKRD26 (ankyrin repeat domain 26)
- CYLD (CYLD lysine 63 deubiquitinase)
- ODR4 (odr-4 GPCR localization factor homolog)
- ATXN2L (ataxin 2 like)
- TMED10 (transmembrane p24 trafficking protein 10)
- STX1A (syntaxin 1A)
- ZSCAN5A (zinc finger and SCAN domain containing 5A)
- ESYT1 (extended synaptotagmin 1)
- ATF1 (activating transcription factor 1)
- H2BC8 (H2B clustered histone 8)
- TRIM13 (tripartite motif containing 13)
- NPHS1 (NPHS1 adhesion molecule, nephrin)
- CTSL (cathepsin L)
- GOLGA2 (golgin A2)
- CAPN10 (calpain 10)
- FZD1 (frizzled class receptor 1)
- ALDH1L1 (aldehyde dehydrogenase 1 family member L1)
- CCND2 (cyclin D2)
- FBXO9 (F-box protein 9)
- ADCY2 (adenylate cyclase 2)
- BCKDK (branched chain keto acid dehydrogenase kinase)
- CLEC4A (C-type lectin domain family 4 member A)
- RAD50 (RAD50 double strand break repair protein)
- ALOX5AP (arachidonate 5-lipoxygenase activating protein)
- AAK1 (AP2 associated kinase 1)
- MYDGF (myeloid derived growth factor)
- EPM2A (EPM2A glucan phosphatase, laforin)
- C1QB (complement C1q B chain)
- MTHFD2 (methylenetetrahydrofolate dehydrogenase (NADP+ dependent) 2, methenyltetrahydrofolate cyclohydrolase)
- FZD9 (frizzled class receptor 9)
- CYP2C9 (cytochrome P450 family 2 subfamily C member 9)
- AVIL (advillin)
- ABCC6 (ATP binding cassette subfamily C member 6)
- CD80 (CD80 molecule)
- APOE (apolipoprotein E)
- ZWINT (ZW10 interacting kinetochore protein)
- REX1BD (required for excision 1-B domain containing)
- LOX (lysyl oxidase)
- RBM6 (RNA binding motif protein 6)

Down-regulated or lower (41):
ANGPT2, ARHGAP28, ASF1A, ATP5F1C, ATRX, ATXN10, BATF, BCL2, BDH2, BECN1, CANX, CAPNS1, CAPRIN1, CDC25A, CDK7, CEP135, CEP85, CPSF7, CYP1A1, DDT, DEXI, DPF2, EED, FGFR3, HTR2C,
IDH2, IFNA2, IFT81, IGHM, INAVA, KIF14, KRT31, NPM1, NUDT21, NUP153, SPDL1, TFCP2, TIMM9, TP53BP2, TRPV6, WASF3
